Gene list: PGC-1alpha_Deficiency_GDS4904_311_mouse_Aged gastrocnemius muscle - 24 months
Species: Mus musculus (genes given as human orthologs)
Database: Harmonizome dataset GEO Signatures of Differentially Expressed Genes for Gene Perturbations
Study: GDS4904
Link: http://www.ncbi.nlm.nih.gov/geo/query/acc.cgi?acc=GDS4904
Set type: gene perturbation
Association: gene-gene associations by differential expression of gene A following perturbation of gene B
Measurement: gene expression by microarray

Increased expression (269):
ACBD5, ACER3, ADAT2, ADGRE1, ADGRE5, ADIPOQ, AGFG1, AGPAT2, AGRP, AHNAK, AKR1B10, ANKRD1, ANKRD17, ANKRD2, AP1S2, APOE, ARMCX1, ATF3, BASP1, BBX, BDNF, BECN1, BLOC1S4, BRD2, BTBD8,
C1QA, C1QB, C1QC, C1QTNF3, CA1, CACNB3, CAPG, CATSPERD, CBX8, CCDC62, CCDC85A, CCN1, CD163, CD48, CD68, CDH10, CELF3, CES1, CFI, CFP, CHAC1, CHCHD6, CKS1B, CKS2, CLDN10,
CLEC7A, CLU, CNTRL, COL3A1, COL5A2, CORO1A, COTL1, CPNE2, CREBBP, CREG2, CSRP2, CTSK, CTSS, CTSV, CUZD1, CYP39A1, CYP4F22, DCAF12, DGKQ, DKK2, DNMT3L, DSC1, DSE, DUSP7, EFEMP1,
EIF2S1, ELF4, ENPP6, F13A1, FABP5, FBLN5, FCGR2A, FETUB, FGL2, FHL1, FOS, GABRA5, GALNTL6, GAMT, GBP6, GCN1, GIPC1, GNGT1, GPAT3, GPRASP3, GPX3, GPX7, H3C8, HDAC4, HEATR5B,
HEBP1, HLA-DQB1, HLA-DRB5, HNMT, HOXD9, HSD11B1, HSF1, HSP90AA1, HSPA1L, HSPA8, HUWE1, IER3, IFIT3, IL12A, INSL5, KAZALD1, KCNAB1, KCNU1, KCTD12, KIF20A, KIF5C, KLF9, KRT32, LCN2, LGALS3,
LGI1, LGMN, LHX6, LPXN, LUC7L3, LUM, LY86, LYZ, MAP10, MAP2K2, MAPK6, MARCHF6, MBOAT1, MCM8, MCUB, MEF2B, MGST2, MKI67, MMP12, MPEG1, MRC1, MRPS10, MRPS16, MTA2, MTIF2,
MUSTN1, MYBPH, MYEF2, MYF5, MYH7, MYOCD, NCKAP5, NDRG4, NNMT, NUCB2, NUPR1, NXN, OTOP1, OTUD1, PANX1, PCK1, PDCD1, PDE3B, PF4, PGBD1, PGPEP1L, PIGH, PLA2G5, PLIN2, PNPLA6,
PNRC2, POC1A, POSTN, PPP1R1A, PPP1R3D, PPP1R3G, PRIMPOL, PRKAR2B, PRKD1, PRSS55, PSAT1, PYGL, RAB11B, RAB43, RANGAP1, RBP4, RHPN1, RHPN2, RLN1, RPL3, RPRD1A, RPS6KA1, RRM2, S100A4, SCD,
SCLT1, SCN2A, SDR9C7, SERPINE1, SESN3, SFMBT1, SFXN1, SGCE, SGO2, SH3TC1, SLC36A2, SLC66A1, SLC6A16, SMARCA1, SORCS2, SPA17, SPP1, SRGAP3, SRPX2, STBD1, STEAP3, STK26, STX19, SUCNR1, SYTL2,
TBC1D5, TCEAL7, TCEAL8, TDG, TECRL, TEPSIN, TF, TIMP1, TINAG, TK1, TM9SF2, TMEM205, TMEM213, TMEM232, TMEM45B, TMEM62, TMEM9, TNFRSF12A, TNPO3, TOM1, TPRKB, TTC3, TTI1, TYROBP, UBE2C,
UBE2K, UBLCP1, UBTD2, UCN2, UCP2, UNC45B, UPP2, VPS51, VPS54, VRK2, WDR55, WNK1, WNT6, YOD1, ZFP1, ZIC5, ZNF202, ZNF24, ZNF566

Decreased expression (203):
TDO2, FSHR, MED25, NPVF, PRSS53, RCAN2, POLQ, HLA-G, SIRT3, TAF9B, RNPEPL1, ALDH5A1, PTX3, PRDM2, RFK, CPS1, IL24, TBX5, PDHA1, LTBR, TMEM25, DDIT4L, ATP6V0B, DUSP9, NTMT1,
RFXANK, ATG3, ENDOG, METTL6, GPR17, PSMF1, SLC13A1, MTFP1, LGALSL, CREBL2, SLC25A12, GADD45G, PLEKHJ1, PLA2G2E, ETV1, TEX26, LY6E, LRP1B, CH25H, GALNT4, CUL9, KCNG4, EVPL, ARHGDIB, RAD54L,
PNPT1, TENT5B, TMEFF2, ZMYM3, ICE1, CSNK1A1, KIF2B, IDH3A, GPR20, TP53INP2, RARB, NDUFA8, CLDN12, OXSR1, TEAD4, KRT24, LRIG2, TPH1, PPP2R3A, TMEM50B, KCNG1, EIF2AK4, DDIT4, ASPA, GOT1,
CNPY1, KCNH2, MRPL20, NDUFAF6, ALAS1, FOXO3, NEUROG1, AHCYL1, RTTN, SNX9, CHAMP1, MRM1, ENTREP2, SVIP, CA2, CYP2C9, CAPSL, FADS6, MUC5AC, NDUFA10, SLC25A11, GNB5, PDK2, GDPD1, GHRH,
AFG1L, DDX25, MRPS14, LYNX1, ZNF316, CRYBB1, PIMREG, COQ7, MARCHF5, SLC15A5, ZDHHC17, ERI3, ASXL1, TMEM182, MGA, CDS1, CAVIN1, TPP2, APLF, HSBP1L1, GDF5, ZNF827, SLC3A1, KRTAP26-1, ME3,
SOCS3, NMUR2, SOD2, CORO1C, SEMA3E, ZC3H14, TNNC2, MBNL1, POGZ, CDA, ASIC1, FOXL2, PLEKHB2, IL12B, IQSEC2, PITPNM3, LRCH1, DMAC2, F12, SLC41A1, BDH1, TC2N, PHYH, TRPC3, CNIH3,
SYCE1, FANCD2, VEGFB, TXNDC9, SLC51B, EPHX2, PPM1G, MC1R, HAL, SLC4A8, ITGB1, CLYBL, DNASE1, PNPLA3, CXCL10, FNDC5, DHRS11, S100A1, FUOM, LRRTM2, MCM3AP, GAB2, RNF182, ZFP36, ASS1,
CNOT10, CHCHD10, EMC10, INPP5E, PYURF, TMC7, ABCB9, GRIK2, GSX1, ILK, ADAM21, MCFD2, PPIF, QRSL1, RNF157, MAFB, CD200, CRACR2B, DLAT, NIPSNAP2, MIER2, DVL3, GLRX, SCARF2, PLEKHH1,
ESR2, RILP, DUSP2
